Organism: Homo sapiens
Source: Enrichr library FANTOM6 lncRNA KD DEGs
Set type: genes differentially expressed after knockdown, knockout, mutation or overexpression of the named gene
Resource: https://fantom.gsc.riken.jp/6/

Up-regulated or higher (58):
- RGMB-AS1 (RGMB antisense RNA 1)
- BOLA1 (bolA family member 1)
- RNVU1-6 (RNA, variant U1 small nuclear 6)
- RPL13P12 (ribosomal protein L13 pseudogene 12)
- COPZ2 (coat protein complex I subunit zeta 2)
- ATL2 (atlastin GTPase 2)
- CARD6 (caspase recruitment domain family member 6)
- MHENCR (melanoma highly expressed competing endogenous lncRNA for miR-425 and miR-489)
- DSTNP3 (DSTN pseudogene 3)
- FICD (FIC domain protein adenylyltransferase)
- RPL23AP74 (ribosomal protein L23a pseudogene 74)
- RPL41P2 (ribosomal protein L41 pseudogene 2)
- SNORD36B (small nucleolar RNA, C/D box 36B)
- RPSAP19 (ribosomal protein SA pseudogene 19)
- POLDIP2 (DNA polymerase delta interacting protein 2)
- UBB (ubiquitin B)
- VAMP1 (vesicle associated membrane protein 1)
- RNU4-1 (RNA, U4 small nuclear 1)
- RPL13AP5 (ribosomal protein L13a pseudogene 5)
- RPL18AP3 (ribosomal protein L18a pseudogene 3)
- TMEM74 (transmembrane protein 74)
- RNVU1-21 (RNA, variant U1 small nuclear 21)
- FURIN (furin, paired basic amino acid cleaving enzyme)
- RPS10P13 (ribosomal protein S10 pseudogene 13)
- MT2A (metallothionein 2A)
- RPL18P13 (ribosomal protein L18 pseudogene 13)
- URB1-DT (URB1 divergent transcript)
- RNU4ATAC (RNA, U4atac small nuclear)
- FKBP9P1 (FKBP prolyl isomerase 9 pseudogene 1)
- RPSAP52 (ribosomal protein SA pseudogene 52)
- SNORA64 (small nucleolar RNA, H/ACA box 64)
- RPS23P8 (ribosomal protein S23 pseudogene 8)
- FGF1 (fibroblast growth factor 1)
- RNVU1-22 (RNA, variant U1 small nuclear 22)
- EIF2S3 (eukaryotic translation initiation factor 2 subunit gamma)
- SNORA52 (small nucleolar RNA, H/ACA box 52)
- RNU6-2 (RNA, U6 small nuclear 2)
- UQCRHL (ubiquinol-cytochrome c reductase hinge protein like)
- GAS6-DT (GAS6 divergent transcript)
- RPSAP18 (ribosomal protein SA pseudogene 18)
- RNU4-2 (RNA, U4 small nuclear 2)
- CLTRN (collectrin, amino acid transport regulator)
- RNVU1-15 (RNA, variant U1 small nuclear 15)
- SNORA27 (small nucleolar RNA, H/ACA box 27)
- RPSAP54 (ribosomal protein SA pseudogene 54)
- RRP15 (ribosomal RNA processing 15 homolog)
- LINC00910 (long independently transcribed non-coding RNA 910)
- EEF1A1P4 (eukaryotic translation elongation factor 1 alpha 1 pseudogene 4)
- IER3-AS1 (IER3 antisense RNA 1)
- SNORD18B (small nucleolar RNA, C/D box 18B)
- RNU5F-1 (RNA, U5F small nuclear 1)
- LOC124904154 (uncharacterized LOC124904154)
- SNORD34 (small nucleolar RNA, C/D box 34)
- RPL35P5 (ribosomal protein L35 pseudogene 5)
- POLR2J4 (RNA polymerase II subunit J4 (pseudogene))
- RPL7AP6 (ribosomal protein L7a pseudogene 6)
- EIF3FP3 (eukaryotic translation initiation factor 3 subunit F pseudogene 3)
- PSMB4 (proteasome 20S subunit beta 4)

Down-regulated or lower (85):
SERPINB1 RPL31 RAB4A RPL36A NORAD RPS17 CCDC85B SNHG25 SNORD12C IQCE ABHD17C RPS4Y1 ID2 ZFAS1 PLD2 RPL29 VWA8 RPL19 RPL26 RPS28 SLFN5 RPL36A-HNRNPH2 RPL32 RPS27 MTHFR
RPL13 ASS1 RPL34 RPL9 RPS27A SNHG7 RPLP1 PRRT2 SLC25A3 RPS3 TTC39B SNRPC RPL11 XAF1 SLC2A10 PNPLA3 NEURL1B STK32B LPIN2 RPS5 SNHG8 REEP2 NAA40 HPRT1 TGFB1I1
RPLP2 LPAR3 ZFP36L2 RPL7A FAM53B RPL11P2 RPL22L1 GID8 ACADSB ITGA11 COQ4 SELENON AKR7A2 EEF2 RPS18P12 RPS7 PDS5A MTHFD2 RPS12 TMEM106B ZNF770 TEF FBLN1 RPS21 SNORD104
PRR5-ARHGAP8 ARHGAP8 KLHDC2 ARL5A CYBC1 RPL21 RPS4X PGM2L1 KCNG1 RPL27P4

Gene list: LINC00657-ASO_G0260032_AD_06-DEGs
